Gene list: Clofibrate
Species: Homo sapiens
Database: Enrichr library LINCS L1000 Chem Pert Consensus Sigs
Set type: genes differentially expressed after treatment with a drug or compound
Resource: https://maayanlab.cloud/sigcom-lincs/#/Download

Up-regulated or higher (248):
A2M, ABCC1, ACTA2, ACTG2, ACTN1, ACTR2, AHCY, AK4, AK5, ALCAM, ALDH1A1, ANXA1, ANXA2, ANXA6, AQP1, ARHGDIB, ARL4A, ARL6IP1, ARPP19, ATP1A2, BAMBI, BCL2A1, BEX1, BMP4, CA2,
CALML5, CAPN3, CAST, CAV1, CCK, CCL4, CCN2, CCNF, CD200, CD52, CD69, CD93, CDC20, CDC42EP3, CDH1, CDH3, CEACAM1, CEACAM5, CEACAM6, CEP55, CHST15, CIAO3, CKS2, CLEC11A, CLIC3,
COBL, COCH, COL1A2, CRYBG1, CSRP1, CX3CL1, CX3CR1, CXCL2, CYCS, DKK1, DKK3, DLK1, DLX2, DSP, EIF3F, EIF4E2, EIF5, EIF5A, ELF5, EMP1, ENC1, ENG, EPCAM, ERG, ESRP1,
FABP7, FAIM2, FAM162A, FRZB, GABRP, GAD1, GALNT1, GGCT, GLDC, GNAI1, GPI, GPM6B, GRAMD1C, GUCY1A1, HAT1, HEY1, HEY2, HMGB2, HPGD, HPRT1, HSD17B6, ID1, ID3, ID4, IDE,
IL1RN, ISG15, ITGA6, JMJD6, KCNAB1, KCNJ2, KCNMB1, KLK10, KPNA2, KRT14, KRT16, KRT17, KRT23, KRT5, KRT6B, KYAT3, LAMA3, LEFTY1, LGALS1, LMO2, LSM5, LYN, MAOB, MAP1B, MARCKS,
MCM2, MELK, METTL9, MMP12, MMP7, MMRN1, MRPS16, MT1E, MT1H, MT1HL1, MT2A, MTERF3, MXRA7, MYH11, MYLK, MYO1B, NAV2, NDRG2, NEBL, NES, NFATC3, NOTCH1, NPR3, NPTX1, NPY,
NR1D2, NR2F6, NRGN, NRIP3, NRN1, NUDT4, NUSAP1, OLFM4, PABPC4, PADI2, PCDH9, PCTP, PDE4B, PDE8B, PDIA3, PDP1, PEG3, PENK, PERP, PGAM1, PHLDA1, PKP1, PLBD1, PLK1, PLK2,
POU2AF1, PRKCH, PRSS21, PSMA7, PTDSS1, PTGER4, PTN, PTPRN2, PTTG1, PTX3, PUF60, RAB27A, RAPGEF2, RCN1, RFC5, RGS20, RGS4, RIPK2, RNF138, RPS5, RRM2, S100A2, S100A7, S100P, SCD,
SCGB2A1, SELE, SERPINA3, SERPINB2, SERPINB5, SLC15A2, SLC2A10, SLC2A3, SLC6A14, SLPI, SNAP25, SORBS2, SOX10, SP140L, SPARCL1, SPIN1, SPP1, SPRR1B, ST6GALNAC2, STOM, SYNM, SYT1, TAC1, TACSTD2, TAGLN,
TAL1, TARBP1, TF, TFDP1, TM9SF3, TOR1A, TOX, TPD52, TPM4, TRIM29, TUBA4A, TUBB2A, TUBB6, UBE2E3, UQCRB, VCL, VSNL1, VWF, WASHC4, WFDC1, WIF1, YWHAZ, ZFP36L2

Down-regulated or lower (248):
ABCA3, ABCC5, ABHD6, ACADVL, ACAT1, ACSL1, ACVR1B, ADA, ADAMTS1, ADCY1, ADIPOQ, AGRN, AKR1C1, AKR1C2, AKR1C3, ALDH2, ANGPTL2, ANGPTL4, APLP2, APMAP, APPBP2, ARG2, ARHGAP29, ARRB2, ASPN,
ATF3, ATXN1, BAD, BCAM, BCHE, BCL6, BLVRB, BPIFA1, BRD4, C1QTNF3, CA12, CBX6, CCN5, CCR7, CCS, CD320, CD36, CD46, CD55, CDC42BPB, CDH6, CDK10, CDKN2C, CEBPA, CELSR1,
CEMIP, CFB, CIDEC, CILP, CITED2, CLGN, COL16A1, COL4A5, CPB1, CTBP2, CYB5A, CYP1A1, CYP4B1, DEGS1, DGKD, DHRS2, DIPK1A, DLD, DNAJC12, DOHH, DPP4, DYNLT1, ECH1, EFHC1, EPS8,
EPYC, ETFA, FABP6, FAM13A, FASN, FBLN1, FBXL12, FEM1B, FGB, FGG, FRY, FUT8, GALC, GALNT14, GFPT2, GNG12, GPRC5C, GPX3, GSTT1, HAVCR1, HBB, HDDC2, HNRNPA1, HOXB6, HOXC10,
HOXC6, HOXD3, HSPB6, IGFBP4, IGHMBP2, IL24, IL6R, IL7R, INPP5A, KLHL9, KLRB1, LAMA5, LAMB1, LARP6, LGALS3BP, LIF, LIMA1, LIMCH1, LPAR2, LPXN, LXN, MAB21L1, MACROD1, MAGEA12, MAGEA3,
MAGEA6, MAGED1, MAPKAPK2, MBOAT7, MED15, MFAP4, MFAP5, MGAT2, MIPEP, MLF1, MMP19, MN1, MNS1, MRPS2, MTRR, MVP, MYRF, NBEA, NBPF10, NCOR2, NELFA, NEO1, NEUROD1, NIT1, NNMT,
NOS3, NOX4, NQO1, NVL, PAEP, PANK3, PBXIP1, PCK1, PDCD6, PDGFRL, PDK4, PFKM, PGGHG, PIK3CA, PLA2G2A, PLAAT4, PLIN1, PLIN2, PMM1, POLG2, POLR1D, POLR3C, PPOX, PROCR, PTGS2,
RAB9A, RABAC1, RAMP1, RBCK1, RBPMS, REG1A, RETREG1, RGS2, RHEB, RIT1, RNH1, RPS6KA5, RTN2, S100A9, SACS, SCGB1A1, SELENBP1, SELENOP, SEMA3C, SFRP1, SH3GL3, SHC1, SLC1A1, SLC24A3, SLC25A36,
SLC34A2, SLC38A1, SLC4A2, SLC7A8, SOCS1, SOCS3, SOD2, SPON1, SPON2, SSBP2, STC1, STUB1, SVEP1, TBC1D16, TENM1, TENT4A, TFRC, TGFBI, TLR4, TMEM120B, TNFRSF10B, TNFRSF25, TPCN1, TRIB3, TSC22D1,
TSC22D3, TSPAN12, TSPAN15, TSPAN9, TST, TUFT1, TXNDC9, TXNIP, TYK2, UCP2, UFM1, UST, VEGFB, WASF1, WDR19, WDR59, WDTC1, WT1, ZBTB18, ZNF467, ZNF468, ZNF586, ZSCAN18
